Organism: Homo sapiens
Source: CM4AI KOLF21J CRISPRi Gene Perturbation Atlas, Harmonizome

Up-regulated genes (240):
UBE2U, GATA3, MROH2B, OR56B4, IDO2, KIF12, ITIH2, ILF3, FAM90A11, TBX22, EXOSC10, TEX29, DENND6A, CSAG1, ST6GALNAC2, CNTN6, DAND5, C9orf152, MYOM2, GRAPL, SPDYE9, NYX, CCER2, ADH1A, ZPLD1,
ITGB2, CLTRN, MAB21L3, BEST3, TMCO2, CYP27B1, LY6S, DUSP13B, CCDC87, GALNT9, CLEC5A, HES2, LGALS2, CAPN3, EOLA2, PIP4K2B, HJV, TCF21, PXK, AUTS2, TNFSF4, PARD3B, CFAP184, LMX1B, LTB4R2,
HSPB9, MPL, MDGA2, SEMA6A, PIP4K2A, HCRTR2, NUP214, H3-7, FKBP1C, SPINK4, GRIN1, EGR2, FOXN4, TNFRSF18, CTLA4, ZNF28, LMOD3, TOPBP1, CEP128, SEC24A, DDTL, PDCD7, SLC2A2, GPC6, DUSP9,
ADAM20, ZNF492, GJD2, BRD8, EOLA1, HEATR9, DIO1, FAM204A, PDE6A, LARS2, NKX3-1, TRIM21, ZNG1B, BTG2, ALKAL1, HK3, ZNF10, ZNF714, RTL9, ACSL5, BCO1, LY6G6D, C2CD4A, MAP2K6, SLC23A3,
SLC10A6, GMCL2, NHLH1, LOC124903233, KLK11, DMRTC1B, SERINC4, PNLIPRP1, PCNX2, MFAP4, TEX15, NUDT3, TKTL1, CIMIP4, ANKRD62, WNK4, UPK1B, ITGB7, SDSL, GLYATL1B, ZMYM4, ACE2, SIM2, FNDC7, PCDH20,
CYTH4, RGPD3, VWF, TTC22, ERVW-1, OSR2, OR14A16, ZNF560, PXDC1, ZDHHC12, GLT6D1, THSD4, LRRK2, IL4I1, DNTT, PIRT, CHRND, OR2L5, PNMA8C, SULT1A4, ZNF503, CYP3A43, TF, NAT1, ADGRE3,
CERKL, AKAP1, CACNA2D4, SPOCK1, BTG4, ZNF436, LAMA2, CEACAM5, SLC5A7, APOBEC4, MRC1, C1QTNF9, MYH1, CD22, PRAM1, CPB2, TBC1D28, RSPH9, MGP, SPDYE11, SHISA8, PARL, GALNT15, DNAJC6, NXPH4,
PLA2G1B, CSTL1, GPR75, ADAMDEC1, HLA-B, FGF19, CALD1, IL22RA1, FAM240C, NME7, FAM221B, CLDN34, GFRAL, OR52P1, SMTNL1, PAG1, STK38, LOXL4, NOXO1, USP21, FGFBP1, MRLN, SDF2, OR52A5, GLB1,
AMN, ARHGDIA, MCTP2, TMSB15C, RPP25, PBOV1, KCNH3, FRS3, P2RY13, ABCA2, RFX6, FLACC1, NPAS4, RAB26, SF3B5, OASL, TDP1, COX16, PRR29, CTAGE15, LYZL6, FAM110B, FPR3, AWAT1, IL19,
GPC1, COL6A5, MIEF1, ABCA9, CST7, EPN3, FPR1, SCYL3, ATP13A5, ASCL3, C1QL3, GP1BB, C1R, NFIC, FOXJ1

Silenced gene: TOMM7
